Set: Rat posteriorcricoarytenoid 6 months vs 30 months GDS1278 aging:74
Species: Rattus norvegicus
Database: Enrichr library Aging Perturbations from GEO
Study: GDS1278
Set type: genes differentially expressed between older and younger samples
Resource: http://www.ncbi.nlm.nih.gov/geo/

Up-regulated or higher (293):
Acadl, Acta1, Actb, Actc1, Actg1, Adar, Ak3, Alas1, Aldoa, Aldoc, Alox15, Ampd1, Anp32a, Anxa4, Anxa5, Apex1, Apod, Apoe, Arpc1b, Atp1a2, Atp1b1, Atp1b3, Atp5mc1, Atp5mc2, Atp5pb,
Atp5pf, B2m, Bcat2, Btg1, Btg2, C1qb, C1s, C4b, Calr, Camk2b, Canx, Capza2, Cbfb, Ccl5, Cd36, Cd59b, Cd74, Cdc37, Cdkn1a, Cebpb, Cfd, Cfl1, Cited2, Ckm, Clcn1,
Clcn3, Clta, Clu, Cox8b, Cpd, Crp, Csde1, Ctsd, Ctss, Cyba, Dab2, Dbi, Dcn, Dlk1, Dusp6, Dynlrb1, Ech1, Echs1, Eef1a1, Eef1a2, Eif2s3, Eif3b, Eif4g2, Eif5, Elob,
Eno3, Fabp5, Fabp6, Fntb, Foxn3, Fstl1, Ftl1, Gabarap, Gda, Gdnf, Glul, Gnai2, Gnas, Gng5, Gns, Gpx3, Gpx4, Gsta1, Gstm2, Gstp1, Gstt2, Gzmk, H19, Hadhb, HBA1,
Hbb-b1, Hibadh, Hnrnpa3, Hnrnpu, Hsd11b1, Hsp90aa1, Hsp90ab1, Hspe1, Idh3g, Ifitm3, Igbp1, Igf2, Igfbp5, Il2rb, Isoc2b, Itga7, Itgb1, Jph2, Kcnj11, Kif1c, Klf6, Klhl41, Larp1b, Lipe,
Hbbl1, LOC100233206, LOC100362049, LOC100362110, LOC100363434, Rps24l7, Rpl19l4, RT1-CE15, LOC100366233, LOC257642, Hba-a3, RT1-T24-4, LOC361942, LOC501503, Ndufs6, Zfp106, Rpl32l3, Cox6b1, Lyz2, Maoa, Med25, Mgp, Mgst1, Morf4l2, Mrps14,
mt-Co1, mt-Co3, mt-Cytb, mt-Nd2, mt-Nd4, mt-Nd5, Mt1a, Mt2, Mtdh, Mybpc2, Mybph, Myl12a, Naa15, Ndufab1, Ndufc2, Ndufv3, Nedd4, Nfix, Nfkb1, Nipsnap2, Npepps, Nsfl1c, Nudt4, Nxf1, Pabpc4,
Park7, Pdk2, Pdk4, Pdlim3, Pja2, Pkm, PMF31, Pomp, Ppia, Ppp1r1a, Ppp2r2a, Prnp, Psap, Psmd11, Psme1, Psme2, Ptma, Ptp4a2, Pvalb, Pygm, Rab10, Rab11b, Rab11fip3, Rab12, Rabggtb,
Rack1, Ralgds, Bacc1, Dglucy, RGD1562409, Rpl12l2, Cd36l1, Rpl11, Rpl12, Rpl18a, Rpl19, Rpl22, Rpl24, Rpl26, Rpl27a, Rpl3, Rpl35, Rpl36al1, Rpl37, Rpl39, Rpl4, Rpl7a, Rplp0, Rplp2, Rps10,
Rps12, Rps16, Rps17, Rps18, Rps19, Rps2, Rps21, Rps23, Rps24, Rps25, Rps26, Rps3a, Rps6, Rps7, Rps8, Rps9, RT1-A2, RT1-CE12, RT1-CE16, RT1-Cl, RT1-Da, RT1-Db1, RT1-A, Rxra, Rxrg,
Scamp2, Serinc1, Sh3gl1, Slc22a5, Slc25a5, Slc3a2, Sncg, Snrpb, Sparcl1, Srpx, Srsf11, Ssr3, St3gal5, Stk10, Suclg1, Synj2, Tmsb10, Tmsb4x, Tnnc2, Tnnt3, Tnrc6b, Tor1aip1, Tpt1, Trip10, Ttn,
Tuba1b, Tuba1c, Tuba4a, Txnip, Txnrd1, Ubc, Ube2g1, Ube2g2, Ucp2, Ucp3, Uqcrc2, Uts2r, Vezf1, Vim, Wsb2, Ybx1, Ybx3, Zfp36l1, ZH16

Down-regulated or lower (306):
Abcc9, Acaa2, Acadm, Acads, Acadvl, Acat1, Actn2, Adcy2, Adk, Agtpbp1, Aifm1, Aimp2, Ak2, Akr1a1, Aldh1a1, Aldh6a1, Anapc5, Ankrd1, Ap4s1, Aph1a, Aqp1, Arf1, Arf5, Arfgap2, Asb2,
Atp2a1, Atp2a2, Atp5f1a, Atp5f1b, Atp5f1c, Atp5f1d, Atp5f1e, Atp5po, Atp6v0c, Atp6v1f, Auh, Bckdhb, Bin1, Bsg, Bud31, C1qbp, Cacna2d1, Calm3, Cap2, Capn1, Cav1, Ccdc124, Ccng1, Cd63, Cd81,
Cdk16, Chmp1a, Chordc1, Ckb, Ckmt2, Cnbp, Coa5, Col1a2, Col3a1, Cox4i1, Cox5a, Cox5b, Cox7a2, Cox7b, Coxfa4, Cpe, Cryab, Ctbp1, Cuta, Cyb5r1, Cyc1, Cycs, Dad1, Ddit3, Ddt,
Des, Dgkz, Dlat, Dlst, Dmac2, Dnaja4, Dynll1, Eef2, Eif2b4, Eif4ebp1, Eno1, Fabp3, Faim2, Fau, Fbxw5, Fh, Fhip2b, Fis1, Flnc, Fmc1, Fth1, Fxyd1, G0s2, Gaa, Gabarapl2,
Gng11, Got1, Got2, Gpc1, Gpd1, Grpel1, Gstm7, Higd1a, Higd2a, Hk2, Hnrnpc, Hspa1a, Hspa1b, Hspa8, Hspa9, Hspb1, Hspb6, Hspd1, Idh2, Igfbp6, Ivd, Jtb, Jup, Kat5, Klhdc3,
Lamb2, Lat, Ldha, Lgals1, LOC100361879, Stmp1, Lpl, Map1lc3b, Map2k1, Map2k6, Mapk8ip1, Mapkapk2, Mark3, Mcrs1, Mdh1, Mdh2, Mfge8, Mgst3, Mif, Mpz, Mrfap1, Mrpl11, mt-Atp6, mt-Co2, mt-Nd1,
Mtch2, Mybpc1, Mycbp2, Myh1, Myh2, Myh4, Myh7, Myh8, Myl1, Myl11, Myl2, Myl3, Myl9, Mylk2, Myoc, Napa, Ndrg2, Ndufa5, Ndufa8, Ndufa9, Ndufb2, Ndufb3, Ndufb4, Ndufb5, Ndufb6,
Ndufb8, Ndufb9, Ndufc1, Ndufs7, Ndufv2, Neb, Nek7, Nme2, Nnt, Nphp1, Nr1d1, Nr4a1, Nrdc, Nrn1, Nudc, Nutf2, Oaz1, Padi2, Pcbp4, Pde1b, Pdha1, Pdhb, Pdlim1, Pdyn, Pebp1,
Pfkm, Pgam2, Pgk1, Pgm1, Phb2, Phkg1, Picalm, Pik3cd, Pin1, Pip4p1, Plekha1, Ppif, Ppp1ca, Ppp1cb, Ppp2r5a, Prdx1, Prdx2, Prune2, Psma2, Psma3, Psma7, Psmb1, Psmb4, Psmb5, Psmc1,
Psmc3, Psmd2, Ptov1, Rab11fip5, Rab15, Raf1, Rpl8l1, Uqcc4, Rgs14, Rpl10a, Rpl13a, Rpl15, Rpl17, Rpl18, Rpl23, Rpl29, Rpl31, Rpl36, Rpl3l, Rpl6, Rpl9, Rpn1, Rps11, Rps15a, Rps29,
Rps5, S100a1, Scn1b, Sdha, Selenow, Slc16a1, Slc16a3, Slc25a11, Slc25a3, Slc25a51, Slc2a4, Slc41a3, Slc6a8, Smpx, Snrnp70, Snrpd3, Sod2, Svil, Taf6, Taldo1, Tcap, Tcta, Timm23, Timp2, Tmbim6,
Tmed2, Tmem255b, Tmem59, Tmod1, Tnk2, Tnni1, Tomm20, Tpi1, Tpm1, Trappc6b, Trim54, Trim63, Tufm, Txn2, Uba52, Ubb, Ube2j2, Ubr5, Ubxn1, Uqcc2, Uqcr11, Uqcrfs1, Urgcp, Urod, Usf2,
Vcp, Vdac1, Vegfb, Yif1a, Ywhab, Zdhhc3
